Organism: Homo sapiens
Source: Enrichr library L1000 Kinase and GPCR Perturbations
Set type: genes differentially expressed after knockdown, knockout, mutation or overexpression of the named gene
Resource: https://clue.io/

Up-regulated or higher (300):
FLRT1, TRBC2, PAX8, DECR1, LRRC3, MC3R, GTF2H3, ZNF205, FKBP6, SEMA7A, IKBKB, HCRTR1, RAB2A, SEC14L3, BIN3-IT1, TMPRSS4, TRAPPC10, MPIG6B, GPR31, NDUFB7, MARK3, NLGN1, IRS4, MPDZ, DCAF10,
AVP, PDE7B, ERMAP, FOXD2, SDK2, KCNH4, VPS13B, GRIN1, KRT84, IER3IP1, NRP2, TRIM62, GRIA4, VPS54, NAV3, ABCC5, WRNIP1, GBX1, HIF1A, DEPDC5, PDX1, ZNF223, CEACAM4, PDZD2, XCR1,
NOL7, MRPL52, ARHGAP25, ALOXE3, YIPF6, ADGRG3, INSRR, CSF2, MAP3K13, ZBBX, DCHS2, LTB4R2, NEUROD2, MAMLD1, NPHP4, EDDM3A, GPR75, NPTX2, LOC257152, KCNMB3, MBL1P, DRICH1, BRAP, ACSS3, DLX6,
GCNT4, CDK17, ANKH, PKDREJ, KDM4C, ZNF10, AXIN1, MEAK7, GH2, FAM106A, CALM1, MGC2752, CBFA2T2, CLN8, DCAF13, H6PD, RAB40AL, PTHLH, TAS2R13, RAG2, ERC1, MTCL2, KRT36, SCAND1, MLN,
GPX5, NPFF, RLBP1, GRIP1, CASP4, TMEM74B, DLL3, KLF17P1, NFS1, KRTAP2-4, CNR2, KIT, GPATCH8, CPLANE2, POLM, SLC9A1, EVI5, LAMB4, TTTY2, NSG1, MTNR1B, SOX1, H4C7, OR7A10, HGC6.3,
PRRC2A, KPNA5, CEP250, INPP5J, ARHGEF38, ERCC2, NOL10, ACOXL, SOBP, ST8SIA2, SIX5, AP1G2, MCHR1, DDX47, BAG5, SPAG11A, RNF41, MGP, GUCY2F, ZNF770, ZZEF1, PRDM4, MAPK4, CLEC11A, COX6A2,
PCDHGA1, DNAAF8, SPTLC2, BTNL3, HPS4, CCT5, ACTR1A, RAB7A, BOK, RPL7, BCAN, EMX1, ADGRE3, H2AX, NPVF, P2RY10, SUGP1, RPS6KA5, MAML3, CHRNA4, HCN4, ERC2-IT1, PRAMEF12, RAVER2, CHRNE,
PDZD7, FASTKD2, TOM1L2, PPBPP2, KPLCE, DHX35, LINC00312, DUX1, PPY2P, SLIT1, ALX3, SDHD, TUBA8, MTRF1L, IL12RB1, EVX1, LIMD2, PCDHA6, ZNF224, SIGLEC8, RPGR, CHRNB2, HTR1A, H1-6, DISC1,
PSMC5, PDCD6, LAMB3, AGTR2, NEUROG3, TREX2, FFAR3, PDLIM4, RASGRF1, INO80D, TRPA1, VCPIP1, CRYBA4, PCYT1B, ATN1, PAX4, DNAJC24, CLOCK, SLC43A1, MAST1, SMAP1, PITPNM3, SLC2A4, FAM13C, PHEX,
CRHR2, KLHL35, CENPS, ANKRD12, INTS3, TACR1, APBB2, MGC2889, KLHL18, ZNF274, OSBPL7, DYNC2H1, OR6A2, TTPAL, BMP8B, KCNQ4, NXF2, NPFFR1, SUPT5H, DAGLA, NCLN, DRD5, OR2F1, SBF1, METTL4,
LINC02249, PARVA, CLCA4, TRIM48, GON4L, SYNGR3, ABCC9, CRYBG2, SOCS3, B9D1, CRYGA, OSBPL10, TRPC4, TRMT2A, TMEM106C, LOC100507164, SLC7A4, EDDM3B, THRA, CYP11B2, LOC100131532, TECTA, LINC01963, CRX, BCL2L10,
ASCL3, FGF18, TNR, ITM2B, URB1, TNFRSF4, CCDC40, KCNA6, ZNF460, ITPK1, DOCK6, ZNF154, SRCAP, HOXB8, HOOK2, C2CD2, PLCB3, L3MBTL1, DIPK2B, CTAGE11P, LAMC2, PRDM12, CASP9, OVOL2, GARNL3

Down-regulated or lower (300):
GRIN2B, TP53BP2, ATAD5, RS1, LDHAL6B, SCIN, PMS2P1, CCDC86, SLC5A4, GABRG3, ACAD10, ASIC1, RAD51AP1, MAP6D1, HTRA2, ZNF197, SESN1, DCX, OPRM1, LILRA1, MYH1, LINC00837, TULP2, GAPDH, OR10C1,
FOXE3, MRPL35, DPF2, BLVRA, CD5L, AMELY, CYLC1, BTRC, PLIN2, NIN, SLC12A4, GTF2B, POLL, H4C2, AZGP1, RPL39L, POMT1, ABI2, ALDOAP2, ZSCAN12, MRPS16, ATF6B, ARHGAP10, FAM76A, FAM66D,
H4C1, KRT17, COTL1, BPNT1, PLA2G4A, CDKL5, CCDC82, PCSK6, IFNA6, RPLP0, SLC22A6, HSD17B11, TAFAZZIN, UPF3B, BAHD1, ITSN2, DMC1, AOC2, HDAC6, PIWIL1, KRT83, INVS, RFXAP, FEV, SLC26A4,
RPS13, AOC4P, PADI1, OXA1L, GSG1, MED31, HABP4, MRM1, SLC16A5, SCNN1G, IMMT, DNM1, BUB1, MRPS14, GPR137, SCAND2P, RPL21, MEN1, DONSON, TNPO3, WDR48, GPN3, LATS1, MMADHC, GK2,
SNRNP200, PRUNE1, OTUD7B, SLC4A2, HNRNPA3P1, TFAP4, TFDP1, BMAL2, RPS18, STAMBPL1, MAT2A, CCDC57, GJA8, NR6A1, TP53AIP1, STYXL1, PIGV, ZFPL1, RRH, KIR3DX1, NCOR1, ZNF282, SMO, THOC6, CNGB3,
RPL7A, EEF1A1, GRK4, GJB3, RFC2, TSBP1, CENPI, CLCN5, KRT35, GNAS, TPT1, KLF12, NSL1, RREB1, MAGOH2P, RPL23A, PEX16, POU3F3, IGF1R, STAT5B, PPIEL, HTR7P1, PCNA, PPARA, AVL9,
PPEF2, HMGCS1, HTR6, ERMP1, RABL6, EFEMP2, STMN3, ZNF586, CBL, GABPA, ZNF484, RPS24, EIF3J, NACA2, PREX2, INKA2, F12, OGDHL, ANKS1B, NPY2R, FGF16, RAB30, KCNV2, SNCA, MYO3A,
TOM1L1, GPRIN2, RAD51, PHOX2B, EXOG, GDE1, RPSA, ADAM20, MVK, TBC1D22B, CLTA, USP49, ASTE1, FBXO22, C2orf42, CASR, AURKB, PSMB6, GJA1, SUOX, KCNA4, GPR135, PAK6, CLN3, CACNG1,
TMEM151B, RBMXL2, RPL32, EHMT1, ADAM17, AKAP5, SLC22A2, MVD, SLC5A7, CCDC28B, ATP13A3, MC2R, FOXE1, MARCHF6, GLE1, HR, RPS4X, ERCC6L, POM121L9P, SMAD9, PSMD7, PIGO, PDHX, SPACA1, TCEA2,
CPT1A, ABRAXAS2, OR1A1, SLC24A1, LOC145678, NRF1, PRPS1L1, KIF18A, APH1B, RASSF8, CHAF1A, GPR32, ADAM3A, SDHA, MCM2, SLC25A31, LIMD1, DEFA4, CNTN6, RPL9, CDC25C, ASAP3, ARNT2, RPS14, ZMIZ1,
FNDC11, GTF3C5, NDUFA9, LOC100130331, CDY1, AAAS, GEMIN8, CETP, TMEM80, SLCO1A2, RPS10, MAPKAPK3, SUV39H2, CSTF2, LRRC61, ADCY10, TRAFD1, RPL41, FSTL4, COL4A3, NEK2, HTR1D, TADA2A, CCHCR1, BTBD18,
BRD8, ZNF174, TRGV5, BUB1B, P2RY1, DPF3, CDC20, CABP1, UBE4B, DPH5, CHST3, ERG28, SRRT, FAM224A, PSORS1C1, PUS7L, PMS2P5, CCDC198, TK1, H4C6, ANKMY1, TLX3, RANBP1, PMS2P2, PMS2P3

Gene list: CDK6 knockdown 96h A375
